Organism: Homo sapiens
Source: Harmonizome dataset LINCS L1000 CMAP Signatures of Differentially Expressed Genes for Small Molecules
Set type: small molecule perturbation
Association: gene-small molecule associations by differential expression of gene following small molecule perturbation
Measurement: gene expression by L1000 assay

Increased expression (148):
1060P11.3, ACP3, ADAMTS1, ADM, ALDH3A2, AMIGO2, ANKRD10, APOD, AREG, ARG2, ARHGEF2, ASNS, ATF3, ATF4, BACH1, BHLHE40, BPGM, BTG1, CCNG2, CD52, CD55, CD58, CEACAM1, CLCA4, CLDN4,
CTH, CTSK, CTSS, CYP51A1, DCN, DDIT3, DDIT4, DEPP1, DSG3, DSP, DST, DUSP1, DUSP14, DUSP5, EFNA1, EGFR, EMP1, ERBB3, EZR, FGFBP1, FHL2, FOSL1, FOSL2, GABARAPL1, GABRP,
GBP1, GBP2, GDF15, GEM, GJA1, GPRC5A, HBP1, HLA-DQA1, HMGCR, HMGCS1, HMOX1, HPGD, IFNAR1, IFRD1, IGHM, IL32, INSIG1, IRF1, ISG20, JUN, JUNB, JUP, KLF4, KLF5, KLF6,
KRAS, KRT1, KRT14, KRT15, KRT16, KRT17, KRT5, KRT6A, KRT6B, KTN1, LAMB3, LDLR, LIMA1, LUM, LYPD3, MAFF, MAP7, MICAL2, MICAL3, MICALL1, MME, MMP10, MSMO1, MTSS1, MVP,
NDRG1, NFIL3, NFKBIA, NPC1, OPTN, PACSIN2, PAIP1, PEA15, PERP, PHLDA1, PHLDA2, PIM1, PLAGL1, PMAIP1, PPP1R15A, PRSS23, PTN, RAB9A, RBPMS, RIOK3, RND3, S100A13, S100A14, S100A2, S100A7,
SCGB2A2, SDC4, SELE, SELENOP, SERPINB5, SERPINB9, SFN, SIK1, SPON2, SPRR1A, SPRR1B, SQSTM1, TAGLN2, TNFAIP2, TNFRSF12A, TRIB1, TRIB3, TRIM29, TUFT1, UBE3C, UPP1, VCL, VEGFA

Decreased expression (99):
- ACACB (acetyl-CoA carboxylase beta)
- ADGRG2 (adhesion G protein-coupled receptor G2)
- AGT (angiotensinogen)
- AHCY (adenosylhomocysteinase)
- AKR1C1 (aldo-keto reductase family 1 member C1)
- AKR1C2 (aldo-keto reductase family 1 member C2)
- AKR1C3 (aldo-keto reductase family 1 member C3)
- ALCAM (activated leukocyte cell adhesion molecule)
- ALDH1A1 (aldehyde dehydrogenase 1 family member A1)
- ALOX5 (arachidonate 5-lipoxygenase)
- ARL6IP1 (ARL6 interacting reticulophagy regulator 1)
- ASCL1 (achaete-scute family bHLH transcription factor 1)
- ASRGL1 (asparaginase and isoaspartyl peptidase 1)
- B3GNT1
- BEX1 (brain expressed X-linked 1)
- BST2 (bone marrow stromal cell antigen 2)
- CCNA2 (cyclin A2)
- CCP110 (centriolar coiled-coil protein 110)
- CD36 (CD36 molecule (CD36 blood group))
- CDC25A (cell division cycle 25A)
- CES1 (carboxylesterase 1)
- CIRBP (cold inducible RNA binding protein)
- COL2A1 (collagen type II alpha 1 chain)
- CPE (carboxypeptidase E)
- CTSG (cathepsin G)
- CTSH (cathepsin H)
- CXCL14 (C-X-C motif chemokine ligand 14)
- CYBA (cytochrome b-245 alpha chain)
- CYTL1 (cytokine like 1)
- DHRS2 (dehydrogenase/reductase 2)
- DKK1 (dickkopf Wnt signaling pathway inhibitor 1)
- DLK1 (delta like non-canonical Notch ligand 1)
- EXOSC4 (exosome component 4)
- FABP5 (fatty acid binding protein 5)
- FKBP10 (FKBP prolyl isomerase 10)
- FKBP1B (FKBP prolyl isomerase 1B)
- FKBP5 (FKBP prolyl isomerase 5)
- FRZB (frizzled related protein)
- GALNT6 (polypeptide N-acetylgalactosaminyltransferase 6)
- GPC3 (glypican 3)
- GPX7 (glutathione peroxidase 7)
- GRWD1 (glutamate rich WD repeat containing 1)
- H2BC8 (H2B clustered histone 8)
- HES1 (hes family bHLH transcription factor 1)
- ICMT (isoprenylcysteine carboxyl methyltransferase)
- ID1 (inhibitor of DNA binding 1)
- IFI6 (interferon alpha inducible protein 6)
- IFIT1 (interferon induced protein with tetratricopeptide repeats 1)
- IL1R2 (interleukin 1 receptor type 2)
- KCTD12 (potassium channel tetramerization domain containing 12)
- KIAA0485
- LAMP5 (lysosome associated membrane protein 5)
- LCMT2 (leucine carboxyl methyltransferase 2)
- LMO2 (LIM domain only 2)
- LOC283683 (uncharacterized LOC283683)
- LSM5 (LSM5 homolog, U6 small nuclear RNA and mRNA degradation associated)
- LY86 (lymphocyte antigen 86)
- LYZ (lysozyme)
- MAPK13 (mitogen-activated protein kinase 13)
- MGP (matrix Gla protein)
- MYB (MYB proto-oncogene, transcription factor)
- NME4 (NME/NM23 nucleoside diphosphate kinase 4)
- NOLC1 (nucleolar and coiled-body phosphoprotein 1)
- NQO1 (NAD(P)H quinone dehydrogenase 1)
- PCDH9 (protocadherin 9)
- PDIA3 (protein disulfide isomerase family A member 3)
- PIK3C2B (phosphatidylinositol-4-phosphate 3-kinase catalytic subunit type 2 beta)
- PPP1R3C (protein phosphatase 1 regulatory subunit 3C)
- PROM1 (prominin 1)
- PTDSS1 (phosphatidylserine synthase 1)
- PTMA (prothymosin alpha)
- PTPRN2 (protein tyrosine phosphatase receptor type N2)
- PXMP2 (peroxisomal membrane protein 2)
- RETN (resistin)
- RNASET2 (ribonuclease T2)
- RPA3 (replication protein A3)
- RRS1 (regulator of ribosome synthesis 1)
- RXYLT1 (ribitol xylosyltransferase 1)
- SERPINA1 (serpin family A member 1)
- SHQ1 (SHQ1, H/ACA ribonucleoprotein assembly factor)
- SLC19A1 (solute carrier family 19 member 1)
- SLC39A8 (solute carrier family 39 member 8)
- SORL1 (sortilin related receptor 1)
- SOX2 (SRY-box transcription factor 2)
- SRSF6 (serine and arginine rich splicing factor 6)
- STEAP3 (STEAP3 metalloreductase)
- STT3A (STT3 oligosaccharyltransferase complex catalytic subunit A)
- TCN1 (transcobalamin 1)
- TFDP1 (transcription factor Dp-1)
- TGFBR2 (transforming growth factor beta receptor 2)
- THAP11 (THAP domain containing 11)
- TMEM97 (transmembrane protein 97)
- TMT1A (thiol methyltransferase 1A)
- TOR1A (torsin family 1 member A)
- TSPAN7 (tetraspanin 7)
- TSPYL5 (TSPY like 5)
- UBR7 (ubiquitin protein ligase E3 component n-recognin 7)
- UCP2 (uncoupling protein 2)
- WIF1 (Wnt inhibitory factor 1)

Gene set: BRD-K17140735_-666_SW620_6.0_h_11.1_um
